Organism: Homo sapiens
Source: Harmonizome dataset Carcinogenome Chemical Perturbation Carcinogenicity Signatures
Set type: small molecule perturbation
Association: gene-small molecule perturbation associations by differential expression of gene following small molecule perturbation
Measurement: gene expression by L1000 assay

Increased expression (80):
- WIF1 (Wnt inhibitory factor 1)
- PCK2 (phosphoenolpyruvate carboxykinase 2, mitochondrial)
- ASNS (asparagine synthetase (glutamine-hydrolyzing))
- SERPINE1 (serpin family E member 1)
- CDPF1 (cysteine rich DPF motif domain containing 1)
- CDC45 (cell division cycle 45)
- PYCR1 (pyrroline-5-carboxylate reductase 1)
- ANO10 (anoctamin 10)
- RBM15B (RNA binding motif protein 15B)
- EGR1 (early growth response 1)
- DUSP6 (dual specificity phosphatase 6)
- DNAJB2 (DnaJ heat shock protein family (Hsp40) member B2)
- NUCB2 (nucleobindin 2)
- MYLK (myosin light chain kinase)
- GFPT1 (glutamine--fructose-6-phosphate transaminase 1)
- HERPUD1 (homocysteine inducible ER protein with ubiquitin like domain 1)
- SNAP29 (synaptosome associated protein 29)
- COPZ2 (coat protein complex I subunit zeta 2)
- CHAC1 (ChaC glutathione specific gamma-glutamylcyclotransferase 1)
- MTHFD2 (methylenetetrahydrofolate dehydrogenase (NADP+ dependent) 2, methenyltetrahydrofolate cyclohydrolase)
- NR3C1 (nuclear receptor subfamily 3 group C member 1)
- SLC3A2 (solute carrier family 3 member 2)
- PTK2B (protein tyrosine kinase 2 beta)
- ATF3 (activating transcription factor 3)
- CARS1 (cysteinyl-tRNA synthetase 1)
- DPP3 (dipeptidyl peptidase 3)
- CHIC2 (cysteine rich hydrophobic domain 2)
- METTL25B (methyltransferase like 25B)
- SLC7A5 (solute carrier family 7 member 5)
- DYNLT3 (dynein light chain Tctex-type 3)
- SLC2A10 (solute carrier family 2 member 10)
- POLD4 (DNA polymerase delta 4, accessory subunit)
- THAP7 (THAP domain containing 7)
- TGIF1 (TGFB induced factor homeobox 1)
- BLVRB (biliverdin reductase B)
- CCS (copper chaperone for superoxide dismutase)
- CCNA1 (cyclin A1)
- KCMF1 (potassium channel modulatory factor 1)
- SQSTM1 (sequestosome 1)
- SUGCT (succinyl-CoA:glutarate-CoA transferase)
- BCL2L13 (BCL2 like 13)
- SULF1 (sulfatase 1)
- GARS1 (glycyl-tRNA synthetase 1)
- KDELR3 (KDEL endoplasmic reticulum protein retention receptor 3)
- S100A4 (S100 calcium binding protein A4)
- BDKRB2 (bradykinin receptor B2)
- GDF15 (growth differentiation factor 15)
- OVOL2 (ovo like zinc finger 2)
- ATP6V1E1 (ATPase H+ transporting V1 subunit E1)
- MAP4K4 (mitogen-activated protein kinase kinase kinase kinase 4)
- ARFGAP3 (ARF GTPase activating protein 3)
- PI4KA (phosphatidylinositol 4-kinase alpha)
- CIB1 (calcium and integrin binding 1)
- HDLBP (high density lipoprotein binding protein)
- IER3 (immediate early response 3)
- LOC128125814 (uncharacterized LOC128125814)
- HBEGF (heparin binding EGF like growth factor)
- GRWD1 (glutamate rich WD repeat containing 1)
- ANO1 (anoctamin 1)
- EGR3 (early growth response 3)
- STBD1 (starch binding domain 1)
- ATP9A (ATPase phospholipid transporting 9A)
- DDB2 (damage specific DNA binding protein 2)
- RTCA (RNA 3'-terminal phosphate cyclase)
- SPHK1 (sphingosine kinase 1)
- FOSB (FosB proto-oncogene, AP-1 transcription factor subunit)
- ZC2HC1A (zinc finger C2HC-type containing 1A)
- TINF2 (TERF1 interacting nuclear factor 2)
- FAM114A1 (family with sequence similarity 114 member A1)
- WDR11 (WD repeat domain 11)
- GMPPA (GDP-mannose pyrophosphorylase A)
- BCL2L2 (BCL2 like 2)
- DGCR6L (DiGeorge syndrome critical region gene 6 like)
- PLK3 (polo like kinase 3)
- P4HA2 (prolyl 4-hydroxylase subunit alpha 2)
- TBC1D8B (TBC1 domain family member 8B)
- TTC17 (tetratricopeptide repeat domain 17)
- SLC67A1 (solute carrier family 67 member 1)
- TGFBI (transforming growth factor beta induced)
- PYGB (glycogen phosphorylase B)

Decreased expression (122):
MSMO1, S100A8, FOXJ3, NSDHL, CDC20, CRK, PSMD10, TWNK, HNRNPA2B1, HSPA1A, LDHB, CTNNAL1, PPRC1, BIRC5, PLK1, DNAAF2, KIF20A, RUVBL1, CCNA2, CCNB2, MYC, KIF11, STMN1, MAD2L1, REEP5,
RFX5, HADH, PRRC2A, C1QBP, SERF1A, SMNDC1, ATP11B, AFG2B, PFAS, SLC35F2, NAA10, NDC1, PHACTR4, SOAT2, BZW2, NOL8, NOP16, TM9SF3, ZNF227, CD320, DEPDC1, MED17, PPID, MRPS2, ACTR6,
HNRNPM, SINHCAF, PRMT1, IFIT3, PPP1CC, SRSF2, G3BP1, KPNA2, CHRNB1, TMOD3, SNRPF, FRAT2, WDR3, FBL, NOLC1, KIF18B, NCAPD3, EZH2, POLR2B, CDC25B, EIF3E, DLGAP5, TMEM109, ZMPSTE24, RPL35,
ALDH7A1, WDCP, TTK, WDR43, TTC27, PPIH, VBP1, UBE2C, EXOSC9, MDN1, EEF1B2, CLPP, CSTF3, PSMA3, WASF1, TUBD1, SNRPB2, GEMIN2, LIFR, PSME3, SLC37A4, EVL, FBXO3, BBS10, SLIRP,
MBNL2, NLGN4X, PNPO, CETN3, PAXIP1, TFB2M, ATP5F1A, RLIG1, HDAC2, JPT1, MED6, SERPINB13, NDUFAF4, UTRN, SF3A3, KDM1A, SEPHS1, RPL36, PBK, LGALS14, SLC35A1, CCNC

Set: CRCGN015_MCF10A_48H:E16
propyl gallate 100.46 um perturbation at 48 h in MCF10A (Carcinogenome)
